Organism: Homo sapiens
Source: Enrichr library LINCS L1000 Chem Pert
Set type: genes differentially expressed after treatment with a drug or compound
Resource: https://clue.io/

Up-regulated or higher (89):
ACAD8, ADGRE5, ADRA1A, AKAP13, AOC2, ATN1, C2CD5, CA3, CCDC91, CD40, CEP104, CNOT3, CNPY3, COLGALT2, DBP, DNAH9, DTL, DTNA, DTX2, DYNC1LI2, FKBP1A, FSD1, GJD2, HAVCR1, HNRNPA3,
HUNK, IFI44L, IL13RA1, IL16, IL5RA, INTS9, ITGA2B, ITGA5, ITPR1, JCHAIN, KBTBD11, KCNA3, KDM4A, KNG1, L1CAM, LAMB4, LMO4, LOX, LSM14A, MAP2K2, MEIS3P1, MPZL1, MSX1, MT1G, MTMR7,
NBR1, NCR3, NFKBIB, NPAS2, NPDC1, NPEPL1, NPRL3, OLFML2B, ORC1, OSBPL7, PKLR, PPFIBP2, PPIA, PPP1R14B, PPP2R5D, PRKX, PRPF18, PRX, PSG3, PSORS1C2, REEP4, RPA1, RREB1, SERPINB13, SIGLEC8,
SLC25A4, SLC26A1, SOS2, SOX11, SPICE1, TAF6, TAPBPL, TBC1D1, TCP10L, TMT1A, VEGFA, WNT7A, WSB2, XK

Down-regulated or lower (41):
ABLIM1, ADCK2, ADCY2, ADD3, AMBN, APOC4, APOD, ARHGAP25, ARHGAP35, ASGR2, ASH1L, BCAT1, BRCA2, CACNB1, CCL18, CEP83, CLINT1, COG7, COPS8, CPEB3, CPS1, CPS1-IT1, CSTF1, DDX41, DEPDC5,
DGKZ, DHRS2, EDNRB, EEF1E1, EGR4, FPR3, H3C11, HCK, HFE, LINC00574, PSMA7, RAB11B, RAB27A, TFDP1, VPS28, ZNF160

Set: CPC014 A549 6H-BRD-A80960055-10.0
